# Cell-essential genes in NCI-H441

Organism: Homo sapiens
Source: BioGRID ORCS
Library: Avana (CRISPRn, knockout, Cas9)
Format: Pool, negative selection
Genes scored: 17670
Analysis: CERES
Hit criterion: Score.2 (FDR) < 0.05
Study: Meyers RM (2017), PMID 29083409

To identify gene hits at an FDR < 0.05, ORCS estimated FDRs for the CERES Avana dataset using customized gold-standard positive and negative sets of genes. The custom positive set included genes essential in at least 90% of cell lines in both the CERES Avana dataset (PMID:29083409) and the 10 lines included in Bertomeu et al. (PMID:29038160). The custom negative set included genes essential in zero cell lines from one of the two datasets and in <=10% of the other dataset.

Hits (2046):
RAN, WEE1, SARS1, LUC7L3, ANKLE2, POLR2L, TBC1D3C, EIF2S1, YARS1, GINS2, SS18L2, SNRNP200, CCT3, PSMA6, PSMB3, SNRPD1, PSMA1, MAK16, FARSB, SNRPB, CDC123, POLR3A, PSMD7, NCAPG, SF1,
BUB3, DTL, RPL12, LSM2, EEF2, PCNA, MYC, ATP6V0C, PSMB6, YRDC, CHAF1B, RPS20, PSMA3, RPS11, TXNL4A, PHF5A, POLR2I, PRPF8, DONSON, MMS22L, CDC45, SF3B5, NARS1, TRMT112, ESPL1,
PRPF19, DDX56, RPL23, KPNB1, CDC23, UTP15, CDC16, DBR1, PSMD14, SNRPE, CDK1, SNAPC3, RPL9, POLR2E, ZMAT2, RPL37, RPL18, SPC24, SRSF2, UTP4, SOD1, RFC3, ECD, ATP6V1G1, POLR1C,
DYNLRB1, POLR2B, VPS25, XAB2, PSMA5, RPP21, CDCA8, RFC2, DDB1, MASTL, SF3A1, GPN1, TIMM10, VCP, DDX55, POLR3H, RRM1, MED30, SMC2, TARS1, RPS9, INTS9, AIRIM, HAUS1, DHX8,
NEDD1, NUP93, GUK1, PSMA2, CLTC, PAFAH1B1, DNAJC17, ATP6V1B2, RNGTT, KIF11, ETF1, ANAPC11, MARS1, AFG2B, TOP2A, EXOSC8, RBM22, PSMB5, SF3B4, CHMP6, TUBGCP2, DPAGT1, POLR1A, MED11, POLR3B,
XPO1, UBTF, KARS1, POLR2A, SAE1, AARS1, SNRPF, GEMIN5, SRBD1, MTBP, PRELID1, PLK1, RRM2, RPS29, RUVBL1, INTS11, RPL5, ELP6, PRMT1, TRAPPC1, NOC3L, RPL27, CDC5L, RUVBL2, COPB2,
POLR2J, PSMA4, COPB1, QARS1, POLE2, ALG11, SMU1, HSPA9, METTL16, WDR82, PDRG1, TSR1, SEC13, POLR3K, XRCC6, SBDS, DHX37, DUT, NIP7, PPWD1, HNRNPK, POLR2C, RCC1, KIF18A, SPC25,
TBC1D3H, GSPT1, SF3B3, EIF4A1, DDX49, RPL4, PSMD6, HNRNPH1, SCAP, PELP1, RPS6, LRR1, TUBB, NAA50, NEDD8, NOL10, RPL11, SNW1, POLR2D, NCBP2, ELP3, SUPT6H, CIAO3, MED8, ELP5,
SRSF7, IARS1, COPA, NUP43, WDR12, SNRNP25, SDE2, SNAPC5, FAU, PDCD11, ATP6V0B, DTYMK, BUB1B, COPS6, EIF3A, CENPW, PWP2, POP5, PUF60, CDC27, SNAPC1, ARL2, SNRPA1, THAP1, BRF2,
SLU7, ALG2, BUD31, NUP133, CTCF, URB1, SEH1L, CCT4, GTF2B, CDK7, GINS1, IMP4, NDC80, NACA, CIAO1, TCP1, RPL24, PCBP2, MTREX, U2AF1, CRCP, ECT2, ATP6V1A, CDC7, DHX33,
NAPG, RABGGTB, TRNT1, TUBG1, POLE, NUDT21, DDX41, BUD23, PSMD4, MAD2L2, WDR18, RACK1, DAD1, RPS16, SNU13, POLD3, SNRPD2, PSMB4, NSF, RPL7, MED4, RNPC3, GGPS1, YKT6, TBCB,
ZBTB11, COPS5, OSGEP, POLR3F, BCLAF1, TINF2, RPA1, DPH3, RBM25, RAD21, PSMD3, PFDN2, MDN1, WDR43, XRN2, ZPR1, BIRC5, HYOU1, H3C15, CFAP298, NMD3, HARS1, SPOUT1, RPS25, RPAIN,
HDAC3, WDR74, AP2S1, CSNK2B, TRAPPC3, RPS28, EIF3I, SNAPC2, HNRNPC, SMC3, RPL14, PRC1, RRP12, RABGGTA, SSU72, SF3A2, CLNS1A, EIF3CL, SNRPG, COPG1, LYRM4, CHD4, LONP1, CARS1, RPL8,
CPSF4, RPL7A, POLD1, PDCD2, CENPN, AURKB, SAP30BP, PPA1, ELP1, TXN, RPL32, MCM5, NCBP1, CPSF2, DYNC1H1, INTS3, HMGCS1, NOP2, EXOSC4, PRPF38B, PRPF6, MCM2, CWC22, RBM39, RAE1,
TRRAP, PSMG2, U2AF2, CHMP2A, ERH, PAK1IP1, TRIAP1, PSMC5, NOP56, RBM8A, CLP1, GTF3A, CDC20, EMC3, PSMA7, CRNKL1, GTF2A2, YARS2, TUBGCP5, DCTN6, GTF2E2, PTPN23, SMG1, RPS15A, EIF3G,
RPS13, UBE2M, TRAIP, CMTR1, PPP2R1A, GTF2E1, PSMB2, CHAF1A, YJU2B, CENPK, BMS1, ILF2, SFPQ, CNOT3, DNM1L, ISCU, GINS4, KIF23, NAA15, PMF1, EIF2B3, RNMT, MMS19, RSL24D1, NUS1,
ELL, DR1, RPL10A, POLR1E, ISY1, ATP2A2, ELOB, FBL, UBE2I, LSM7, DHDDS, CKAP5, ACTR1A, RPL37A, PPP4C, ZCRB1, TMED7, URM1, TICRR, SRP54, TAF6, UBL5, WDR77, MARS2, WDR55,
ACTL6A, USP8, AURKA, PSMG4, DDX54, TONSL, PSMD13, RPE, FMC1-LUC7L2, RMP64, CCND1, CHEK1, SNRNP35, PGD, PCBP1, GEMIN6, CCNH, DYNC1I2, RPAP1, SEPHS2, PMPCA, PRIM1, DDX47, GPN2, RPL19,
NIFK, POLR2G, SRSF11, CDIPT, SENP6, NUF2, BRIX1, SRSF3, DHPS, NAE1, NOP58, NCAPD3, NRDE2, CRLS1, RPLP0, PRMT5, CSTF1, ACTR6, UBE2N, PPIL1, TIMELESS, RPL3, CHERP, ICE2, TAMM41,
NUP85, FEN1, MRTO4, BORA, PKM, GAPDH, EIF5A, EIF3E, WDR75, ANAPC2, FCF1, VARS1, CENATAC, ARIH1, VMP1, YJU2, SNRNP27, CHMP5, RBBP5, NFS1, ZMAT5, GPN3, EXOSC6, TTI1, NAT10,
WDR3, RPA3, TARS2, CPSF1, RPP40, PRPF31, COPS3, ZNF830, WBP11, MCM7, WDR7, RSL1D1, USPL1, MFAP1, HAUS5, RPL18A, CTPS1, TOMM40, RPS17, AFG3L2, RPS8, DMAP1, ERCC2, LSM8, UPF1,
LTO1, PSMC3, MCM4, SEC61A1, CDK9, PPP6C, TRAPPC4, UBA2, RPL17, HIRA, COPE, HAUS6, ALDOA, RPP30, PRPF38A, ESF1, JAZF1, EMC7, DNM2, WNK1, RACGAP1, FOXD4, SACM1L, PPP1R10, RPL27A,
PAM16, ATP6V1F, CHCHD4, BRD4, DDX10, VHL, TBCA, H2BC11, EXOSC2, GRWD1, LETM1, TANGO6, USP36, HNRNPM, ARMC7, HEATR1, NOP10, RPS27A, NVL, RTCB, ADSL, MTOR, RAD51, BYSL, NCAPH2,
PGS1, SUPT5H, RPL26, NSA2, KIN, RPLP2, TOMM22, IPO11, EPRS1, SLC7A6OS, COPS8, STX5, CSTF3, PTPA, KRI1, RMI1, TRPM7, TUBGCP4, PAXBP1, HNRNPU, INCENP, RAD17, SMC4, IMP3, RARS2,
LSM3, CDC6, COPZ1, KAT8, EIF6, SRRM1, OR4F4, PPP2CA, FBXO5, EFTUD2, EBNA1BP2, PPP1R12A, SRP72, FNTB, EARS2, GEMIN4, RBM48, WDHD1, THOC1, PRKRA, UPF2, EXOSC10, ILF3, MRPL21, INTS4,
TAF1C, HSPE1, ORC6, MED17, PSMG1, HAUS4, POLR1B, GMPS, SMG6, YEATS4, ANKRD20A2P, RPL31, ATP6V1C1, RPF2, EIF1AD, SF3B1, PIK3C3, CPSF3, NUP214, SASS6, SMNDC1, THOC7, PHB1, SCFD1, CIAO2B,
COPS4, WDR73, SGO1, KANSL3, DCTN5, RPS24, ZC3H8, RPAP2, NELFB, TPI1, PMPCB, SEPSECS, NOL9, GTPBP4, CMPK1, METTL14, CUL1, RPS19, SYF2, DDX11, SLC2A1, NCAPG2, RAD9A, TUT1, CFLAR,
MOCS3, PDAP1, PPP1R8, ALG14, MRPS21, SUPV3L1, EIF3H, SUPT16H, WARS1, NOP14, TTC27, TFRC, ELAC2, PPAN, UBR5, RBM17, SON, CDT1, MIS18BP1, NAPA, ICE1, NLE1, CDAN1, GET3, MED1,
MED26, CDC40, UTP20, UROD, AQR, NOP16, TRAPPC8, DARS1, EWSR1, NDOR1, CHMP4B, EXOSC5, GINS3, NDUFAB1, EIF5, RPL23A, RPN1, UBA3, PPP1R2, NHLRC2, NAA35, CSE1L, RPP14, NUP62, CDC37,
SNRNP40, ATF4, IPO9, CTDP1, CEP192, LSM6, CCNA2, SDHD, PSMC6, EP400, EAF2, SDHB, PSMG3, CYCS, ST20-MTHFS, DNAAF10, CCT2, CTNNBL1, SMARCB1, MPHOSPH10, TPR, PRELID3B, ATR, IPO13, TTI2,
GRPEL1, EIF3B, EIF3M, RPL13, PLK4, SBNO1, INTS10, SNRPC, RBM19, RPS3, SNRPB2, SRP14, NSMCE3, TOP3A, DDX23, RANGAP1, THOC3, TTK, RFT1, POP1, CACTIN, VIRMA, TBL3, RPL6, IPO7,
PRPF3, TOE1, PRRC2A, WDR5, PRPF4, CTU2, ZNHIT2, SYMPK, CUL2, SART3, SNRNP70, SMG5, CAPZB, INTS1, EIF3D, PCID2, HINFP, UBAP1, ATP6V1D, USP5, RPS18, NCAPH, PFDN6, ARCN1, NRF1,
ZC3H18, EEF1A1, AHCTF1, NPLOC4, DCTN3, DIS3, CINP, AQP7, GNL2, ZNF676, MRPL55, PABPC1, POLR2F, UFD1, TSG101, RFC5, AMD1, KRR1, CENPA, PFN1, PAF1, VPS28, TSEN2, TMA16, ABCE1,
CDK2, PCF11, PSMB7, PTBP1, AP2M1, RAD51D, VPS18, FDXR, INTS5, GALP, AHCY, MBTPS1, EIF2B1, ROMO1, BTAF1, SSRP1, PKMYT1, SHQ1, KRAS, DHX15, SNIP1, BRAT1, SRSF1, TICAM2, UTP23,
PSMD12, MVK, RPL35, URI1, PSMD1, COG3, LARS1, IMPDH2, DDX24, ACTR8, BOP1, TARDBP, SLC39A7, COASY, MRPL13, U2SURP, ZNF492, SUGP1, ACTR2, TLN1, CYC1, DDX27, SF3A3, TPX2, HSPD1,
CDCA5, DDX42, HSPA5, DNAJA3, RPS23, ANAPC4, RPS14, IK, TEN1, BRCA2, NOL6, AFG2A, GPS1, SF3B2, NDUFS5, MED6, RRP15, UQCRC2, BANF1, SOD2, COPS2, MRPS23, SAP18, ZNG1B, MED9,
IARS2, RRS1, PLA2G10, NXF1, POLR1H, NRBP1, SIN3A, RPS12, MIS18A, RPL38, KTI12, XRCC5, VPS33A, PTPMT1, RPL36, TBCC, PELO, ENO1, PWP1, CDC73, EFL1, SRCAP, PHB2, XPO5, RBBP6,
GARS1, UBR4, SNRPD3, PABPN1, MCM6, ANAPC1, TKT, TOPBP1, MRPL33, MIMS1, NSMCE2, POLR2K, SNF8, HNRNPL, VPS41, NUDC, THOC5, OIP5, ELP2, GLRX5, RTTN, TSPYL5, NOTCH2NLA, KRABD5, HLA-C,
METTL3, SMN2, CENPH, NUP98, MED19, PES1, NCAPD2, BCL2L1, ELOA, MED22, LENG8, TIPIN, EIF4A3, SETD1A, ISCA2, RPSA, MCMBP, RBM14, EIF2B2, RPS3A, SDHAF2, PRPF40A, RNF8, INTS8, NUTF2,
PET117, IFITM2, MRPS16, RTF2, TERF2, SNAP23, PFDN1, RRN3, BANP, ABCF1, NSMCE1, RIC1, CAD, NMT1, CIAPIN1, GBF1, PPAT, PPP1R11, VMA22, TMEM258, DSN1, TUBGCP3, COX7C, H2BC13, DDX21,
CCDC174, UBC, ANAPC13, CAP1, FASTKD5, SDHAF1, MRPL35, YBX1, TAF5, PLRG1, RPL34, STRAP, QRSL1, DAP3, MAT2A, UTP3, HARS2, RPLP1, KNL1, EIF2B4, INTS7, C9orf78, SURF6, INTS14, PHAX,
SKP1, DCTN2, PSMB1, EIF4B, MRPL4, ATP6V1E1, RNF168, RPTOR, PNPT1, PYROXD1, FARSA, CENPT, TFIP11, CDK11A, MRPS26, PHF12, RPS15, EXOSC3, STAMBP, BUB1, MTPAP, TSEN54, CEP131, UQCRC1, MRPS11,
GLE1, RFC4, TIMM13, NFYB, INS, LCE1C, XRCC3, CHORDC1, MRPL43, POLR1F, MRPL45, TNPO3, SYS1, CHTF8, TAF2, MRPL10, NDUFB6, MCM3AP, TTF2, VPS13D, POLR3C, MEPCE, CFAP20, POLR3D, FDPS,
RBBP8, RPA2, MRPL12, PPIL4, PPIL2, LSM4, RBMXL1, ATP6V1H, TPT1, MNAT1, TTC1, GOSR2, EIF4G2, CHMP7, TRAPPC11, SRFBP1, DNAJC8, NUP160, GET1, DDX18, MRPS14, MRPS25, RPS27, HJURP, SEC61G,
OTOP1, GTF2H4, RBBP4, RGPD6, SETDB1, SEM1, POLD2, EXOSC7, PITRM1, GRB2, DENR, NOC4L, NFYC, LSM5, UQCRB, ATP1A1, MRPL57, REV3L, NOP9, KRTAP4-2, MRPS34, PPIE, KAT5, ORC3, CPSF6,
RNPS1, GTF3C5, SNUPN, ATP5F1B, GSTT2B, ANAPC5, SDHC, MED7, PRORP, UQCRQ, PSTK, CCT8, H2BC4, TRA2B, PPP1R7, SRSF10, DYNLL1, ZNF253, EIF4E, SEC16A, UQCRH, PTCD3, UQCRFS1, HAUS3, GMPPB,
TRAPPC5, UBA5, C3orf38, DHODH, EEF2KMT, SLC16A3, CDC42, ARPC3, ZNF559, EMC4, UBE2L3, EEF1B2, SGF29, DAZAP1, EPC2, NUP107, GAK, TAF7, SCD, VPS51, CCNB1, HAPSTR1, SART1, ZNF335, TSEN34,
SUMO2, PREB, FAM86B1, CCAR1, UTP18, DBF4, RNASEH2A, NUP35, TGS1, CEBPZ, NUDT4, SQLE, MED18, SARS2, GTF2F2, MRPL27, DDOST, PI4KA, RAB6A, MIS12, RUMY2, COQ4, POU5F1B, GFM1, MRPL49,
SARNP, SREBF1, DNAJC11, NUBP1, BRIP1, MRPS6, COX5A, MVD, MRPL34, NAA20, PALB2, NCALD, HECTD1, NDUFA11, EMC1, PTPN11, PAICS, NUDCD3, RRP1, AKIRIN2, RBM28, TMED2, MYBL2, UMPS, RPL36AL,
GLMN, AAMP, SPATA31A6, DHX9, MED21, SF3B6, SINHCAF, METAP1, ANAPC15, POLA2, CHCHD1, PPP4R2, NDUFB9, 729574, NUCLEOLIN, RPS7, EIF1, LTV1, PSME1, TUBA1C, NKAPD1, RPN2, TWNK, YEATS2, SHLD1,
PSMC1, ATP5MF, NOL12, RBAK-RBAKDN, SPDL1, ATP5F1D, ZRANB2, ACIN1, RTRAF, CCDC86, SFSWAP, TFB2M, ESS2, RTF1, POLR2H, RPL15, SLC25A26, GOLGA8K, STN1, TAF1B, ESCO2, SPDYE1, SSBP3, CHMP3, ALG1,
BRF1, RPAP3, GEMIN7, LINC03124, MRPS7, ZBTB35, KDM8, PSMC2, TOP1, PSMC4, NDC1, DDX51, CRIPTO, FAM32A, FAM25G, SMC6, TSFM, DHX16, TEX10, SKA3, MRGBP, MSTO1, RFK, USP7, NDUFB3,
SPTLC1, SKP2, GMNN, EPN3, FXN, GLRX3, GNB1L, NBPF3, GFER, SNAPC4, ZNG1C, SPRTN, ANKRD11, CACNB3, OSTC, OR11H1, PSMD11, GOLGA6L6, UAP1, COX17, RPS5, NUP205, H2BC14, FIP1L1, AARD,
PGAM1, VRK1, ZNF207, VARS2, ZNHIT3, PFDN5, RPS2, LRRC37A3, HEMK2, XRN1, PPY, MCM3, TIMM29, COA7, ACTR10, PPP6R3, PDE4DIP, NDUFB10, INTS15, SRP68, TBCD, RPL28, TRMT6, NOB1, NOLC1,
NR2C2AP, GFPT1, CWF19L2, POLRMT, PNKP, MRPL39, DRAP1, ATRIP, AHCYL1, ZNF407, NDUFA2, POTEG, NPIPA1, NDUFB4, ZNHIT6, RPL41, GPX4, SETD2, EIF3F, SPCS2, TACC3, ORC1, BNIP1, IFITM3, ORC4,
CSDE1, HMGCR, XRCC2, KLC2, TIMM44, FNBP4, SUGT1, MAD2L1, NDUFS2, WDR83, ARGFX, KANSL2, C19orf53, MRPS12, UFM1, ATP5PB, RAD51C, USF2, TIMM23, LRPPRC, HYPK, SNRPA, NOS1AP, AGAP6, GNL3,
TERF1, BAP1, GCN1, RIOK1, RPF1, NDUFB7, PSMF1, LSM11, CEP43, TUBE1, DDX1, KATNB1, NPAT, MRPL32, EEF1G, GTF2H1, SPDYE2, OGDH, ELOC, RAC1, KRTAP5-7, ELOA3BP, E4F1, WDR24, SDAD1,
TELO2, PFAS, KCMF1, CNIH4, MED10, DDX6, GTF2H2C, TPRKB, SPCS3, NPM1, PPP2R3C, MRPL16, MTRNR2L8, UBE2D3, WASHC5, ZNF574, NOP53, POT1, HMGN2, TFDP1, SULT1E1, RGP1, WTAP, WDR1, PNN,
CHMP1A, PRRC2C, WDR70, MRPL38, RBM42, HMGB1, MIOS, YPEL5, MRPS9, HSCB, ARPC4, TAF10, NOC2L, PMVK, TBC1D3B, CBX1, GTF2H3, ARHGEF7, TEDC1, UBA52, DNAJC9, ZNG1E, DHX36, PPP1R15B, PRKRIP1,
CCT5, ADSS2, NOL8, SRP9, GTF3C6, GABPB1, TTC4, TNNT2, DDX59, CCT6A, WDR25, NDUFS1, SLC4A7, SMARCE1, MRPL53, CPQ, WDR46, ZNF572, BDP1, ZNF816-ZNF321P, SKA1, LSG1, CNOT9, DPPA3, OR7A10,
EIF2S2, SMG7, LAMTOR3, EXOC3, UTP11, KDM2A, NPEPPS, BCAS2, UTP25, COX6C, INO80, MRE11, DOHH, SDHA, WDR48, FLII, NDUFA9, FAM133B, TOMM20, ALG1L1P, TSC2, OLFML3, TP53RK, CLPX, KRT10,
MYH9, OR4N4, CXXC1, STIL, ORC5, ZWINT, MRPL15, MYO1H, NAA25, WDR33, FARS2, GOLGA6A, DDX5, DERL1, H3C13, PPIA, ASH2L, KANSL1, ATIC, NSL1, SLC35B1, ADAT2, TXNRD1, PTDSS1, PSMD2,
CSNK1A1, GGTLC2, TFAM, SLC3A2, CFDP1, SRSF6, AK6, ZCCHC9, CNN2, COG2, PPIH, PPME1, POLR3E, MRPS35, C1QTNF4, EEFSEC, FOSL1, ASF1B, TXNL4B, UBXN4, PIP5K1A, SRRT, ZNF468, SRP19, MRPS22,
TUBGCP6, NUBP2, PDCD7, MRPL14, LRATD2, HCRTR1, YY1, IL12RB2, RNASEH2C, LCMT1, RPL7L1, USP37, THG1L, SREK1, CD2BP2, SLC7A5, C8orf76, AASDHPPT, PIK3R4, TAF8, METTL17, NOL7, GCSH, MRPL40, NDUFA8,
POLG2, NDUFS3, GJA3, LAMTOR2, PYM1, COG8, INTS13, EXOC5, STON1-GTF2A1L, ERCC3, ISCA1, TUBA1B, GTF2A1, GRSF1, LSM10, MRPS10, ATP5F1C, RIOK2, GTF3C4, CAND1, PNO1, RPP38, SKIC8, CFD, MRPL24,
HSF1, RIF1, AATF, ZFP69B, FECH, DNTTIP2, H2AC20, DPPA5, RHOQ, SMC5, DDA1, NAGLU, TIMCC, COX15, GPI, DARS2, DDX20, WDR83OS, FRG2, NUP153, ANKRD49, AARS2, LST1, MRPS5, LARS2,
RARS1, PCNX3, CCNL1, STX18, PPP1CA, OR4K1, NUP88, LENG1, ARGLU1, TADA2A, THAP11, EPOP, CCDC137, KIF20B, TMSB10, HGS, MRPS27, GNPNAT1, REV1, FAM91A1, OR5K2, NUP155, LCN10, SLC25A3, MFN2,
MINDY2, RSRC2, MRPL28, UFL1, TBP, ELOF1, RPS19BP1, PSAT1, NPIPB5, VMA12, HSPA14, ASCC3, NHP2, UXS1, ARPC2, COX5B, USP39, CRKL, EIF2B5, HAPLN2, VPS36, NSUN4, MAU2, PARN, PDCD6,
MRPL2, SDC1, CBLN1, PEF1, CCNK, GRHL2, PIGB, CDK4, NDUFB8, XRCC1, SPATA31G1, NDUFAF3, PTK2, NCKAP1, MRPL20, HUS1, TIMM9, COXFA4, CLASRP, FNTA, H2AZ1, OR4A47, RFWD3, DCTN4, TBCE,
DDX39B, PDPK1, BCAR1, CYB5R4, ARMC5, VCPIP1, STX4, MRPL18, BUD13, PSD4, HOXC10, VEZT, HMGA1, ACTR5, TBC1D31, KRT17, SSBP1, KIF14, DMRTA2, NRBF2, NAA40, RANBP2, CFL1, CD1D, RNF20,
CADM4, DDX19A, NRDC, ALDH18A1, CYS1, ADAT3, MTRNR2L1, SMURF2, GADD45GIP1, BRCA1, SLC9B1, SUPT7L, CCP110, E2F1, MAGOH, SOX5, TMEM127, TRMT10C, FAF2, TRMT5, GTF3C2, TADA3, UNC45A, TUBA1A, APC,
DCAF6, OR7A17, MED25, SLC35G6, PC, USP14, MTSS1, DICER1, DOLK, SAMD12, E2F6, MDC1, FDX1, MEX3A, SLC39A10, PTCD1, DDX46, MRPL17, FMO1, ZNHIT1, UGT2B11, ACTG1, NBAS, CNOT2, DDX52,
MYBBP1A, MRPS28, COX10, RCL1, TMT1A, BRPF1, MZT1, TTC7A, GOLGA6L1, CDH5, CYFIP1, ATP5F1E, TUBB8, ERICH5, ESPN, LSM12, ANLN, NPB, CCDC6, TMX2, TAF1D, FH, VPS72, MYCBP, SAP130,
MRPS2, USP17L5, ELP4, SNRNP48, CEP85, DIMT1, PRAMEF17, HNRNPA1, NDUFA6, RAB7A, NFKBIE, OR1D2, BCS1L, HNRNPCL1, TSACC, LAMTOR4, AGAP5, RCC1L, GOLGA8R, H2AC8, FKBP3, CLCC1, MAPK6, RABIF, EMC2,
SEC61B, RNF139, CDK2AP2, ADAR, KRT8, VPS37A, MRPS31, ABHD17A, SRRM2, PARS2, ODR4, ANKRD17, IYD, DPH6, GTF3C1, FTSJ3, CTR9, PPARGC1B, NUP54, FOXD4L6, GSDMA, KCNE2, ZBTB17, MED24, OR2T5,
RAC3, XRCC4, SRD5A3, YWHAZ, COX19, PRAMEF5, TLCD1, TSSK3, TCOF1, MED16, ARMC6, ZHX2, DHFR, WAC, ZNF24, BRMS1, ZSCAN20, H2BC3, WBP1, SLC38A2, RTEL1, ATP5ME, JMJD6, SAMM50, AAAS,
PXN, ZNF317, KLHL11, COQ7, NDUFAF8, WBP4, DHX35, SERBP1, CWC25, UBA6, CYP2A13, FSAF1, MT2A, SPRR2G, VPS16, NFU1, CEP135, MED29, TSLIG3B, CCT7, NSRP1, STAT5A, GPATCH1, TAF6L, ZNF284,
C1D, TAF1A, NUP37, SLC1A5, ZCCHC17, HAUS8, SLC7A1, TBC1D28, TVP23C, MED20, RNF14, YTHDC1, AMER2, AMBRA1, NDUFS8, ACTR1B, STARD7, SIGLEC14, SUPT3H, STIMATE-MUSTN1, TYW2, CDC42SE1, ANKRD36, LEO1, YPEL1,
OR1E2, QRICH1, TREML2, MRPL46, TRIM49C, DNLZ, UCHL5, YAE1, MAPRE1, SET, VPS35, ZHX1, MCM8, SMAGP, NOL11, CDK12, CDC25B, MRPS18B, ETAA1, ZC3H3, H2AC4, MST1, SYNPO2L, OR4N2, DSCC1,
TCERG1, DPPA2, SCAF4, PPP1CB, CCDC144A, ASPM, ADCY3, MRPL51, MSL1, CDC26, HAMP, MRPL54, WHAMM, DCTN1, ZNF629, SPNS1, TATDN1, ARHGAP11B, CRIPT, BHLHA15, HK2, MZF1, CLDND1, ACOT12, CEP152,
ASNS, CHTF18, TMEM82, HS6ST1, ARFRP1, RABL2A, VPS39, YME1L1, CTC1, MRPL22, USE1, EIF4G1, MIPEP, PRPF39, PNISR, EPS8L3, FAM219A, PPA2, HAX1, CYP4F2, NPM3, MED28, PRDM10, MRPS24, NUCB1,
CAB39, NDUFA10, H3-3B, MRPL41, DCLRE1B, EGLN2, METTL1, DCPS, RINT1, MRPL30, FEM1A, KIF22, C1orf74, PRAMEF6, GABPA, DPY19L2, NDUFA13, PGLS, DYNLT4, ARID3A, COIL

Cells: NCI-H441 (Lung Adenocarcinoma Cell Line)
Setup: Timecourse, 21 Days
Phenotype: cell proliferation
